POLH
Homo sapiens, Harmonizome dataset CM4AI KOLF21J CRISPRi Gene Perturbation Atlas

polymerase (DNA directed), eta. This gene encodes a member of the Y family of specialized DNA polymerases. It copies undamaged DNA with a lower fidelity than other DNA-directed polymerases. However, it accurately replicates UV-damaged DNA; when thymine dimers are present, this polymerase inserts the complementary nucleotides in the newly synthesized DNA, thereby bypassing the lesion and suppressing the mutagenic effect of UV-induced DNA damage. This polymerase is thought to be involved in hypermutation during immunoglobulin class switch recombination. Mutations in this gene result in XPV, a variant type of xeroderma pigmentosum. Several transcript variants encoding different isoforms have been found for this gene. [provided by RefSeq, May 2014] (NCBI Entrez Gene Database, 5429)

Set type: gene perturbation
Association: gene-gene perturbation associations by differential expression of gene A following perturbation of gene B
Measurement: gene expression by RNA-seq

Increased expression (205):
PRM1, IL22RA1, SIX3, CCL25, NFE2, TAS1R1, FGF9, KLK7, P2RY2, LIX1, OLFM4, FZD1, SLC35D3, GPX2, ASB15, PRSS36, PLB1, CPLX4, SVOP, OR51A7, FGL1, OR5K1, BSND, SLC46A2, CHRNG,
INHBB, ABCC9, HLF, CELF3, SSTR1, PGBDF, TMEM71, LRRC10B, PCDHB1, RGPD3, MEIKIN, GNG13, NPIPA8, MPO, CXCL2, BIRC3, C8orf48, OSR2, ARHGAP36, CSMD3, DMRTC1B, OLIG3, NSMF, ANKRD34A, SGPP2,
COX4I2, TSSK4, MROH5, GATA2, ARL14EPL, SMTNL1, PKD2L1, FMO1, ACER1, LTB4R2, ST6GALNAC2, ST6GALNAC1, PTH1R, STING1, STYXL2, VSIR, PYDC5, LHFPL7, CPNE8-AS1, LRRN4CL, SPATA31H1, SOAT2, SRL, GDF10, ZNF98,
IL36G, NKX2-5, IRF8, OR7C1, IL6, AWAT2, GZMM, SLAMF6, LSP1, RASAL3, TCF23, CCR7, SBSN, STARD6, FAM240C, VCX, OR13A1, HSD17B13, BTNL8, CXCR2, CYP2A6, PAGE4, PCDHGA4, LYL1, BCO1,
POF1B, CEBPE, SHOX2, PRSS54, SPRN, ZNF471, CIDEA, PCDHGB4, PCDHGB2, TMEM132E, ENTPD8, RRH, CHI3L2, C6orf15, RBBP8NL, EFCC1, LMAN1L, PLA2G2C, FKBP1C, NPY2R, FCER1G, GOLGA8O, ORM2, CYP2D6, LHX5,
OR9H1, KLK11, CATIP, SLCO2B1, RIPPLY2, TAPBPL, ANKRD53, GSTA1, TP53AIP1, PTGDR, CCDC89, ANKRD30A, CBFA2T3, MYOZ2, APOL4, CLCNKA, SERPINC1, SLX1A, C5orf46, PPP1R3A, ANGPTL3, ADAM29, MT1A, DDX53, SUN3,
ATP6V0D2, OR4D9, ABCA4, NUTM2D, SCN3A, PGM5, ADGRF4, BOLA2, LBP, CFAP52, SLC16A8, CXCL12, BAX, PCDH10, YARS1, FBL, IZUMO2, ZBTB49, TCFL5, MTFP1, CNTNAP4, GPR20, ATF3, RASGRP3, CDC14B,
IPO7, L1TD1, TGFBR1, GAS1, VIPAS39, CLCN4, NQO1, SNRPF, CA5A, SND1, RAG1, C4orf50, ACOX2, CES3, LOC112694756, HSPB2, C6orf163, POLA2, NDUFB7, DCLRE1B, R3HDM1, RAB2B, CDS1, PCNT, WRAP53,
PM20D2, CHP1, ERGIC1, PKD1, PDE4DIP

Decreased expression (104):
SLCO1B1, ZNF774, ACRBP, HHATL, IRF2-DT, TAS2R31, FPR3, CAMK1G, KCNRG, GNAT2, RERGL, SULT6B1, A1CF, GALR3, TBX15, FNDC1, ALX4, ABI3, TENT5D, SPACDR, CTSF, TFF3, LY6L, LRRN4, REELD1,
LRP6, WNT16, NGEF, SEZ6L, GPR83, NOXRED1, SH2D4B, FAM86B1, RPP30, SLC30A5, IDO1, POLH, HDAC9, MSH3, TNRC6C, SLC2A4, OGFOD1, TNFRSF13C, ATP8B3, CIART, SMARCAD1, RELL2, DST, TTC33, NBPF14,
SNX3, ZNF684, ZNF761, DOK3, BICD2, TRIM27, RRAGC, TTLL10, FAM89A, SPOP, GPATCH11, XPO5, C19orf47, TP53I11, TRPV1, C2CD4D, RUNDC3B, RAP1GAP, ERCC5, SLC2A14, KIF2A, CAMKK2, ATIC, RELCH, CD46,
CCDC196, LONRF2, SPATS2L, LSS, OSBP2, MAP3K21, TM6SF1, LCP1, DUSP8, FAT2, MGME1, PLPPR1, BEX4, WFDC3, WDR81, KHDC4, FAM50A, PGAP4, SCN1B, HBEGF, CACNB3, MDFI, PIDD1, IL27RA, KRAS,
DAPK3, USP13, CDK7, CD82
